Set: CPC013 VCAP 6H-s1107-10.0
Species: Homo sapiens
Database: Enrichr library LINCS L1000 Chem Pert
Set type: genes differentially expressed after treatment with a drug or compound
Resource: https://clue.io/

Up-regulated or higher (13):
- ASGR2 (asialoglycoprotein receptor 2)
- ATXN10 (ataxin 10)
- C6orf62 (chromosome 6 open reading frame 62)
- CALM1 (calmodulin 1)
- CAMK1G (calcium/calmodulin dependent protein kinase IG)
- CD40 (CD40 molecule)
- CINP (cyclin dependent kinase 2 interacting protein)
- COL5A3 (collagen type V alpha 3 chain)
- EIF4E2 (eukaryotic translation initiation factor 4E family member 2)
- JPT2 (Jupiter microtubule associated homolog 2)
- KLF3-AS1 (KLF3 antisense RNA 1)
- STK10 (serine/threonine kinase 10)
- TOMM70 (translocase of outer mitochondrial membrane 70)

Down-regulated or lower (44):
ABCC6, ABI2, ADARB1, ALDH9A1, ALDOA, ALOX5AP, BAG3, BIRC3, BMP3, CAPN10, CEP68, CLEC1B, CLU, COCH, COPS8, CRKL, DGCR6L, ECPAS, EIF3M, ENSA, IDS, IER3IP1, IFNA14, IFRD1, IL22RA1,
ITGB5, KDM4B, KLK13, LGR4, LPCAT4, MIA2, NRF1, NTRK2, OAZ2, OXCT1, PKLR, PLSCR2, PPM1G, PRAMEF11, PTPN21, SLC29A1, TCF12, TMEM161A, TRPM3
